# TEX101

Organism: Homo sapiens
Source: Harmonizome dataset LINCS L1000 CMAP CRISPR Knockout Consensus Signatures
Set type: gene perturbation
Association: gene-gene associations by differential expression of gene A following perturbation of gene B
Measurement: gene expression by L1000 assay

testis expressed 101.  (NCBI Entrez Gene Database, 83639)

Increased expression (250):
GAPDH, RPS4Y1, ID1, ADI1, ALOX5AP, HBD, PDGFC, S100A9, ODC1, GLOD4, S100A7, KRT14, KRT6A, ACP3, MAL, KYNU, S100P, KRT5, PI3, CALML3, HBB, CALML5, CSRP3, RNF167, KRT16,
CST7, EIF1AY, ARG1, RPS5, CCL5, TATDN2, SFTPA2, CD8A, SVIL, XCL1, ANO10, SRD5A1, PRSS21, GRWD1, DLEU1, FOSL2, PDE4D, PKP1, ASNS, WIF1, S100A8, CXCL9, CXCL13, DRG1, LTF,
COCH, CHAC1, HMBS, TARP, YME1L1, HACD1, TIMM22, NEFH, SFTPD, CEACAM8, NIBAN1, GPN1, SLPI, PER3, P3H2, UQCR10, POMZP3, DEFA4, CCNA2, BABAM2, TMEM185B, TTC27, SLC4A1, CHEK1, MLH1,
SGCB, IDE, MS4A3, PRUNE1, NBAS, STAM, RAD23B, AHSP, CLIC3, SFN, EMC3, TM9SF3, CDH3, TYRP1, VPS72, TSC22D1, CETN2, PPP3CB, HNRNPH3, SYNGR3, PCOLCE2, CCT4, PLBD1, BCL11A, PREPL,
IVNS1ABP, MYCN, CDC42EP3, COG7, KDM5D, PLCB1, NGRN, PIP4K2A, VPS45, PPP1R11, PACSIN2, S100A12, HAX1, HDDC2, TRIM29, MCM6, PRDX4, ACOT7, ATP8A1, ZIC1, DHTKD1, NEBL, KLF1, MSRB2, MDH1,
COL9A2, G6PD, HK1, RPIA, PRKCA, SLC22A4, KIF20A, CTSG, SPRR2B, IL4R, KYAT3, AURKB, YARS1, FBXW4, EIF2AK2, PLP2, CHST2, AQP3, SPRR1B, ALAS2, TTLL1, RAD51, NDRG3, CD2, KRT17,
TREM1, CADM1, NDFIP1, RNASEH2A, HPCAL1, TRAPPC4, ATRAID, VBP1, KRT1, PENK, OGFOD3, HOPX, AKR7A2, BIRC5, MTMR2, NIPSNAP1, SCGB1A1, GPX3, RHOT1, LAPTM4B, PAAF1, BCL2A1, IARS1, POP4, TBL2,
USP21, IDO1, BCAS3, ABITRAM, CA11, VSIG4, GZMB, ATIC, MRPL24, WFDC1, KIF1B, SEC13, CNPY3, CASC3, PKP4, TMEM214, AVPI1, PRTN3, LCN2, CAPN7, GCFC2, DCPS, RELB, PGD, CRNKL1,
MAPK1, GPM6A, SNX11, TPX2, ELANE, DDX1, SFTPB, C1QB, IFRD2, ZNF410, POGK, LYPD3, C1QA, SPOCK2, MPP1, RGS1, ACTG2, PIP5K1B, RAD51C, ENSA, BTN3A3, BPI, PSMF1, DENND1A, RNF41,
CRELD2, SERBP1, PRPSAP2, AIMP2, NCOA1, RETREG3, APOBEC3B, BLM, RBKS, ORC4, MCM10, MCOLN1, EPHX1, SETDB1, DCLRE1C, GZMA, SLC25A11, AZU1, LAMP3, MCTP1, MRPL9, FAM107A, TGM2, OTULINL, ALDH3A1

Decreased expression (249):
EIF5A, LAMB1, HOXC6, MFAP5, CCN2, AEBP1, SPINK1, SFRP4, CASP2, EIF2S3, SCGB1D2, GAS1, CILP, MXRA5, COL10A1, NID2, KRT19, ASPN, COL14A1, HSPA1A, MTUS1, SCGB2A1, TMT1A, ZBTB20, NEAT1,
ADD3, SPON2, ZNF721, SERPINB9, XIC, PLAAT3, CALD1, NPIPB3, AHNAK, CCNG2, SERPINA5, FNDC3B, ABCA8, PLA2G2A, GUSBP3, KHDRBS3, IKZF1, NT5E, INSR, PLXNC1, CXCL14, SCD5, TIMP3, COMP, GOLGA8A,
UCP2, ESR1, OPHN1, C3, NAT1, LYN, SCGB2A2, ASRGL1, PLSCR4, THBS2, WSB1, PDGFRL, SRPX2, APOD, RAB11FIP1, SERPINF1, ZNF160, ARHGAP29, CRIP1, SLC20A1, PLS3, THBS4, SERINC5, CEL, ADIRF,
PTK2, PSD3, MGP, LDLRAD4, NPY1R, PCSK5, COL5A2, LGALS4, IFI6, MAMLD1, GOLGA8H, SPTBN1, NOTCH2NLA, HNRNPL, GADD45A, LIMS1, THY1, PLAAT4, ACKR3, AKAP12, MYO1B, ARHGDIB, LRRFIP1, VAMP1, EIF6,
RUFY3, ELOVL2, TBC1D9, F2R, STX3, FILIP1L, STK10, SYBU, HAUS2, DUSP3, MT1E, BGN, MATN2, MAFB, STS, BLNK, ATP8B1, ECM2, SAMD4A, PTPRE, PFKFB3, RGS5, SEMA6A, TOX3, MCM2,
DAPK1, ZFC3H1, CNN3, NPDC1, FBXW12, FCGBP, SSPN, DCPH1, ADH1B, CTNNB1, MAN1A1, SWAP70, TSC22D2, BTG1, LXN, ADGRG2, DACT1, ITM2C, RSRP1, NFKBIE, TPD52, ZC3HAV1, RECK, SNAI2, SLC30A1,
DHRS2, CSRP2, FBXW7, VPS37B, ISYNA1, CDH11, PRR11, PRR5L, ISLR, CEACAM7, MAPT, ADM, ARHGEF40, MSX1, TFF3, ANKRD11, PLXDC1, ZNF611, PXDN, KIAA0930, CP, EMP1, NFAT5, GREM1, DCN,
MLXIP, CRABP2, MMP11, CYBA, SOX4, PLIN2, NUTF2, RBPMS, E2F2, ARMCX3, CEACAM5, MUC2, KRT8, RBBP5, SLC35D1, CD99, CYP4B1, AHR, EZR, FBLN2, HHEX, MEOX2, TCIM, ALDH1A1, WASL,
MAB21L2, SDC2, CDH2, RABGGTB, LAMP5, FGF9, MARCKS, KRT20, PLAU, VAV3, FBLN5, DIP2A, DUSP5, PKP2, CDKN1A, COL11A1, OMD, FN1, MEG3, KLF2, PTGIS, LGR4, SGK1, MT1H, CFI,
PLK2, CHD4, TTR, PDGFRB, RAMP1, LRRC37A3, CST1, NR2F2, RAP2B, TXN, TNFAIP6, CLEC11A, SYNJ2BP, LHFPL6, AXL, CRK, TAGLN, COL3A1, EFHD1, TCF7, ZNF224, RNF128, POLR2J4, ANKRD10

Link: https://ncbi.nlm.nih.gov/gene/83639
